Organism: Homo sapiens
Source: Harmonizome dataset LINCS L1000 CMAP CRISPR Knockout Consensus Signatures
Set type: gene perturbation
Association: gene-gene associations by differential expression of gene A following perturbation of gene B
Measurement: gene expression by L1000 assay

Increased expression (249):
MAP7, BASP1, RGCC, SGK1, SLC38A1, ANXA1, CCNA2, XIC, PALLD, CCN2, MYOF, LIMCH1, BLNK, TBC1D9, RND3, MIR22HG, ENPP2, TPBG, SLC39A6, HACD3, ADAM10, HSPA1A, ETS1, AZGP1, CTSZ,
PRNP, TIMP3, SCARB2, IL1B, DOCK9, MCL1, RGS5, RIN2, BTG1, STC1, OLFML2A, RTN2, CXCL8, NBPF10, ARNT2, TSPAN5, CRK, LAMB1, PLPP3, SDC2, CSRP2, PHACTR2, ITPR1, CANX, SIK1,
COL1A1, NEAT1, ANOS1, KRT81, FN1, LITAF, PFKFB3, ALOX5AP, NELL1, SEMA3C, RFTN1, KIF5B, TCF4, CD83, HSPB8, FLT1, DST, HSPA5, MCM2, CDH11, NEBL, EXOC5, RC3H2, ZBTB38, TACSTD2,
SNAI2, DDX3X, AMOTL2, GADD45A, IL6ST, CD44, CXCL10, GALNT7, HBEGF, ZKSCAN1, NNT, PMAIP1, SPRY2, FNDC3B, MAGEA3, PLAUR, MARCKS, GNA13, SAMD4A, BAG3, EGR2, CITED2, GBP1, PTGER4, TBX3,
CCNG2, HSPA9, CAV2, IFI16, FGD6, SOX4, RHOBTB3, BCL6, LMAN1, LXN, ETV1, JMJD6, TPM4, UBR5, MET, BCL3, DAB2, MYO1B, GRAMD2B, KLF9, TNNT1, KLF5, SYNJ2, DNAJA1, KRT7,
GOLGA8A, CD14, TENT5A, PAM, SHC1, ITGA6, FILIP1L, RSRC2, PCLAF, TNC, H2BC5, PEG10, NFKBIE, VEGFA, FBN2, ABHD17B, EIF5, AMIGO2, KPNA4, TOB2, FOSB, AREG, SLC2A5, ASPH, CORO1C,
G0S2, PTPRE, ZYX, IRF8, CBX1, GJA1, BIK, SCGB2A1, CUX1, SFRP4, AKAP17A, CTSL, HSPD1, CYP4B1, TASOR2, PSD3, DUSP10, KPNB1, ELL2, FABP4, ID3, WSB1, FBN1, SFRP1, SLC7A5,
ADIRF, TGFBR2, CXCL9, CNTN1, CXCL1, MYC, TPD52L1, HNMT, CLIP1, KLF4, TGFB2, PLAU, IRS2, MVP, CSNK1A1, CPM, NCOA3, IGF2BP3, CDS1, DLD, RAB23, IER5, JMJD1C, FHOD3, CHGB,
DLG1, ANXA3, CST1, TRIP6, DUSP5, GAB2, IFNGR1, PHLDA2, EIF4G1, EIF6, SLC12A2, LOXL2, AFF4, SCPEP1, CALD1, ZEB1, ALAS1, SPATS2L, ATP6V1C1, MAN2A1, MB, MAFF, SPAG9, SGCE, KTN1,
SCD5, ADORA2B, SNAPC1, IFI44L, CEACAM6, IRS1, TARS1, PLCB4, NAV2, OSBPL10, PTPRM, CASK, HSD17B6, NR4A1, PAX5, AGPS, MMP9, SPATA20, DYNC1LI2, RAB9A, TNFRSF21, NMD3, HMGCS2, ABLIM1

Decreased expression (250):
GAPDH, RPS4Y1, ICAM2, COQ8A, ARID4A, FABP1, CXCL14, TYRP1, CRIP2, ASS1, AMDHD2, JCHAIN, LCN2, CCNF, NSL1, NSG1, NPY1R, RPS5, QPRT, MAL, PDZK1IP1, GLB1L2, CDCA4, IGFBP5, AHSG,
PIP5K1B, UBE2E3, PLK1, PBLD, TSNAX, APOA1, ATP5F1E, EIF1AY, AK4, PFKL, AFP, MDK, HBB, STEAP1, TXNDC9, THYN1, PI3, PCOLCE2, GLDC, IGFBP2, DCXR, FAM117A, ADI1, EEF1B2, TECR,
LORICRIN, AKR7A2, DUSP9, RPL36, TSPAN7, CPVL, RNF144A, AKR1B10, LAGE3, MYBL2, TM7SF2, EIF4E2, GLOD4, SFN, DHCR24, ELOVL6, APOB, IGFBP1, GINS1, DUSP22, AMBP, SLC37A4, MGMT, CASP10, REG3A,
APOM, TEAD4, IFITM1, CDH2, RORA, HAL, SLC39A4, SELENOW, PMEL, SNHG32, EXOSC4, CCL20, REG1A, TLK1, CBR3, KRT1, FKBP1B, SST, HERC5, HADHA, AKR7A3, KDM5D, SPINK5, PSPH, SSR4,
PENK, GPX7, RPS26, BIRC5, FGFR1, PRDX4, BCL11B, CYBA, ARHGAP15, MPP1, VDAC3, VAMP5, APOBEC3G, ARL6IP1, CALML5, TMEM45A, ELF3, AIMP2, FKBP11, SLURP1, TSPAN8, MCUB, LYPD1, CLCA1, ERGIC3,
MYBL1, TMT1A, VCAM1, RPL29, UQCRC1, GLB1, SPAST, PLCB1, ZNF217, EPCAM, EIF3K, TRAPPC2L, NGRN, SORL1, NQO2, DSP, MBD1, MUC5AC, EEF1D, PRUNE2, SRPX, GTF3A, GMPR, DPT, IFITM2,
LYZ, IFT52, ABCC4, APOA2, CHEK2, TP53TG1, SPOCK2, MX2, ZDHHC4, PPP1R1A, EIF5A, DES, CDSN, TIMP4, CDT1, NDN, MTTP, ATIC, AGT, S100A7, CRYL1, DNAJA3, POMZP3, NPY, LGALS13,
EI24, RPS25, GGCT, BMI1, NBAS, PTP4A3, C1orf115, IQGAP2, HAX1, DCT, MT1M, GMDS, KRT2, LIPT1, SLC2A4RG, GPX3, BRCA1, C1QTNF3, CARHSP1, POLE2, VAPB, SAR1B, PRR5, ZNF410, TROAP,
PRDX2, FOXM1, ENO1, CHMP6, NDUFB7, RPL13, DEFA6, MSLN, TMEM38B, DEFA5, ECI2, VPS35, ATP5MC2, GSTO1, DAPK1, TKTL1, RNASEH2A, SPP1, MSRB1, CBX3, CCL5, TMX4, IFI30, P3H4, PCYT2,
CRISPLD2, YKT6, OSBPL8, MRPL23, TSPAN13, MYCN, ATRAID, DLK1, PRSS3, ASH2L, NAAA, CRIP1, SGCG, CHN2, KLK8, FBXO11, GPX2, MCOLN1, SLC25A15, WT1, SCG5, EIF4EBP1, SERPINC1, UGT2B28, PAFAH1B3

Set: SRPK2
SRSF protein kinase 2.  (NCBI Entrez Gene Database, 6733)
Link: https://ncbi.nlm.nih.gov/gene/6733
